# Anaplasma Phagocytophilum Impacts Group GSE107770 1

Organism: Homo sapiens
Source: Enrichr library RNAseq Automatic GEO Signatures Human
Set type: genes differentially expressed between conditions of a GEO RNA-seq study

Up-regulated or higher (250):
IRF7 BIN1 ARHGAP18 TNFRSF18 TBC1D17 LDLR STK40 BIN2 MAPRE3 IFI30 BNIP3L FCGR2A IER3 IL27RA UNC119 SPPL2A MAP1LC3B LAMB3 MSC H1-2 NECAP1 PTPRO SACK1G ZFP36 SERPINB8
PDE1B HPD TRANK1 FAM131A RP11-465B22.3 IFIT5 SAMD8 CCL3 PHACTR1 CDKN2D C3AR1 BEST1 SEMA4A RNF11 IL4I1 TIGAR FADS1 C19orf38 LPXN STK17B HELZ2 SLC15A3 SPHK1 IFI16 IFIT1
PLAUR CD276 CD40 TCN2 SERTAD1 LRRC25 CXCL8 FLOT1 ITGAX PI4K2A CD74 SIGLEC9 PPARD OAS1 CSRNP1 BNIP3 HLA-DQB1 TIMP1 SAT1 N4BP3 PTAFR YES1 TNFRSF9 ICAM1 TRAF1
PRKACA FTH1 ADAMTSL4 QPCT TGIF1 UPP1 LGALS1 TRIM69 GGT7 IL2RG CYP51A1 CD37 SESN2 SC5D MX2 ARID3B NFKB2 MAFF EGR1 AC018755.18 TRIM22 VGLL4 ATP6V1D GPAT3 CD48
DNAJB2 TAF13 FOS TSPYL2 EVI2B RIGI MMP19 EMP3 PIP5K1A ME1 TNFRSF4 SLC35F6 IRF9 RNF149 FCER1G FAM89A EMP1 BIRC7 KCNH4 MFSD2A SAMSN1 ASB2 P2RX1 DENND6B FGFRL1
SDC4 LRP1 NR4A1 TMIE CASP4 KDM4B LMBRD1 IL1B LY96 MCL1 LGALS3 MAST3 IQSEC2 RNF19B SLC2A6 GPR84 MX1 SRC IL1A CHMP5 CD82 HLA-DRA IGSF6 TNFSF14 GDF15
PER1 NFKBIA SMPD1 TMEM52B ARHGAP30 RASGRF1 EPSTI1 CDKN1A NFKBIZ LILRA5 TUBA1A SLC2A3 ITGA5 GLIPR1 EML2 PPP1R15A TANK DAPP1 OSBPL11 OSTM1 IL2RA PLK3 ZC3H12A ANXA2 TNFRSF10D
CLEC4A TNFRSF12A MVP INSIG1 DNASE2 NAB2 FADS2 ZSWIM4 FSCN1 PELO ANGPTL4 MSMO1 STAP1 S100A4 NCKAP5L EBI3 SIGLEC7 ITGAM CASP9 IFIT3 IL32 TMIGD3 SH3TC1 PHLDA2 TRIM26
ABI2 BST2 HLA-DMB BTN2A1 PTGES IDS HBEGF CD52 SLC20A1 UPB1 PDE4A G0S2 WSB2 SQLE ALDOC PHLDA1 RNF207 MILR1 YPEL4 TBC1D10A SIGLEC14 EVI2A IFIT2 HLA-DMA SIGLEC5
TNF PIM3 ATOSB ANXA1 BTN2A2 IRAK2 ALOX5AP C3 MMP9 FPR2 CASP1 TP53INP2 BAG3 CTSS TLR2 COQ10B STARD4 CD55 LSS PALD1 RASGRP4 GPR65 TNFRSF10B PEA15 PADI4

Down-regulated or lower (250):
ABTB3, ACSM3, ACSS1, ADCY9, ADGRA3, AKAP1, ALAS1, ALDH1B1, ALOX12, AMER1, AMOTL1, APEX1, ARHGAP22, ASPNAT, ATOH8, ATP2B4, ATP8B4, AZU1, B3GNT7, B4GALT2, B4GALT5, BCL2, BCL2L11, BDH1, BEX1,
BPI, BRI3BP, BZW2, C4orf46, CA2, CABLES1, CAD, CADM1, CBFA2T3, CCND1, CCNE1, CCR1, CCR2, CCR3, CCR5, CD24, CD36, CDC6, CDCA7, CDCA7L, CDH23, CEACAM1, CEACAM8, CEBPA, CENPV,
CGREF1, CHAF1A, CHI3L1, CLC, CLTCL1, COCH, COLGALT1, COQ8A, CPT1A, CRTAP, CST7, CTB-133G6.1, CTSG, CXCR4, CYBRD1, CYRIA, DACH1, DCLRE1B, DDX12P, DEFA1, DEFA3, DEFA4, DEFA8P, DEFA9P, DENND3,
DNAAF5, DPH2, DSN1, DTL, DTX4, EPX, ERLIN1, EXOSC2, FAM110B, FAM20C, FEN1, FLT3, FOXC1, FUT4, GAL, GALNT14, GATA2, GEMIN4, GFI1, GFOD1, GINS2, GRAMD1B, GRB10, HAL, HDAC4,
HDHD5, HIVEP3, HS6ST1, HSH2D, HSPG2, IGFBP7, IHH, IPO4, IPO5, IRF2BP2, ITGA9, JAML, JPT2, KBTBD11, KCNH2, KCTD15, KIAA0930, KIT, KLHDC8B, KRT16, KRT16P1, KRT17, LARS1, LAS1L, LINGO3,
LPL, LRP5, LRRC3, LTA4H, LYZ, MAFB, MATK, MCM2, MCM3, MCM4, MCM6, MEGF8, MMP8, MPO, MPRIP, MS4A3, MSRB3, MTHFD1, MTHFD1L, MTSS2, MTURN, MYB, MYBBP1A, MYC, NECTIN1,
NFATC1, NHEJ1, NLE1, NOLC1, NOP56, ODC1, OLFM4, ORC1, OTULINL, P2RY2, P2RY8, P4HB, PA2G4, PAICS, PALM2AKAP2, PASK, PDIA5, PFAS, PHLPP1, PIEZO1, PIWIL4, PKD1P1, PKD1P6, PKP4, PLPPR3,
PM20D2, PNP, POFUT1, POLE, POLE3, POLR1E, PRG2, PRKAR1B, PRTN3, PTGER2, PTPRF, PUS7, PYCR1, QDPR, RAD51, RAD51D, RASSF4, RBFA, RET, RFLNB, RGMA, RHOU, RNF144A, RP11-958N24.1, RTL10,
RUNX3, RUVBL1, SDC3, SDK2, SESN3, SHMT1, SIGMAR1, SLC16A1, SLC16A9, SLC22A5, SLC25A10, SLC27A2, SLC2A5, SLC38A5, SLC39A8, SMOX, STEAP3, TAF4B, TARBP1, TBC1D4, TBL1X, TCF19, TENT5A, TERT, TIMELESS,
TLE3, TMEM97, TMTC4, TONSL, TOP1MT, TRAP1, TRGC1, TRGC2, TRIM65, TRIP13, TSPAN14, TSPOAP1, TWNK, TXNDC5, UBASH3B, UHRF1, UNG, VIT, XRCC2, ZFP36L2, ZNF142, ZNF367, ZNF496, ZNF503, ZNF629

Study: GSE107770
